Set: CAMK4
Species: Homo sapiens
Database: Harmonizome dataset LINCS L1000 CMAP CRISPR Knockout Consensus Signatures
Description: calcium/calmodulin-dependent protein kinase IV. The product of this gene belongs to the serine/threonine protein kinase family, and to the Ca(2+)/calmodulin-dependent protein kinase subfamily. This enzyme is a multifunctional serine/threonine protein kinase with limited tissue distribution, that has been implicated in transcriptional regulation in lymphocytes, neurons and male germ cells. [provided by RefSeq, Jul 2008] (NCBI Entrez Gene Database, 814)
Link: https://ncbi.nlm.nih.gov/gene/814
Set type: gene perturbation
Association: gene-gene associations by differential expression of gene A following perturbation of gene B
Measurement: gene expression by L1000 assay

Increased expression (249):
IRS2, PUF60, MFAP5, SFRP4, EREG, DDX42, XIC, MUC16, MX1, SCGB2A1, LRIG1, ANXA3, PTGIS, RNPS1, SRSF1, PCNA, OSR2, ELANE, SH3BP4, ANKRD10, PRTN3, GAS1, ALDH1A3, SPRED2, KLF4,
AHCYL1, AZU1, FLNA, AEBP1, NUCLEOLIN, EMX2, NOP56, SERPINB2, COMP, MACF1, AP1S2, TSPAN8, TMC5, SPTBN1, APOD, TACC1, SETD5, RASSF2, ITGB4, FBN1, PDLIM5, PCSK5, GOLM1, LAPTM4B, PBX1,
INAVA, SULF1, PRKDC, NPIPB3, CCP110, SLC12A2, CALML5, C14orf132, DAAM1, DST, LIMK2, CRISP3, NOVA1, ZKSCAN1, OXA1L, GSDME, CRABP2, MLXIP, FOSB, RTN2, HNRNPM, SMAD3, GRAMD2B, MPPED2, SOX17,
FGF9, ETS2, RRS1, ROCK2, TRIB2, SRSF6, ADGRG1, ITGA6, MYB, SPRY2, SCRIB, ACTN1, GOLGA8A, CTDSPL, CNTN1, ERBB4, EGR3, XAF1, KIF14, ADAMTS5, ZFPM2, KRT23, ARID4A, EEF1D, PMM2,
SLC7A11, RNASE2, COL10A1, TAGLN, MYRF, MEIS2, FRY, CCDC86, SULT1C2, CELF2, ENC1, TSPYL5, OAS3, SLC16A1, HDAC4, DACT1, MYH9, SNRNP70, IFRD2, SLC7A1, ATF4, MMP10, MEF2C, ARHGAP32, LIG1,
MCM2, IRAK3, ENO2, SFRP1, H1-0, ZMIZ1, TCF4, NFASC, GPX2, MCM4, SRSF5, SLC39A14, CCN3, LGR5, MELK, TPM2, VPS13B, SUPT16H, FOXN3, PCDH9, HNRNPU, DDX21, CAB39, MYBPC2, AGR2,
ENAH, ACKR3, CSNK1E, JUP, HACD3, PDLIM1, PIGB, AKAP1, KLF6, ZNF281, GABRE, TPBG, YBX3, UBA1, ARGLU1, CCN2, PKD1P1, IFI44L, GPI, PDXDC1, HTR2B, MSX1, NPIPA1, CEL, ATP1A1,
OLFML1, MARCKS, RAPGEF4, CILP, PER2, DDX3X, LONP1, MN1, WT1, ABLIM1, ZEB1, MNAT1, RUNX1, ERBIN, CORO2B, CXCR4, PXDN, ASRGL1, AMPD3, YTHDF1, PALLD, KRT7, ABCF1, TMPRSS4, CTSV,
SRRM2, TSEN2, RTN4, HEPH, CHD7, RBPJ, SPOCK1, UBE3C, ACTN4, PHLPP1, TFAP2C, HNRNPA0, NUAK1, CBX1, APEX1, PAK1, DDX11, ATIC, MYBPC1, USP7, SLC3A2, TLK2, MPHOSPH8, MYO5C, ARID1A,
EIF4H, CEBPG, DUSP1, ITPRID2, CAMK2N1, OXTR, MEIS1, ZFP36L2, DSP, COG7, CPSF1, PTBP1, VOPP1, ZNF638, HMGA1, SYT1, RRM2, PDE4DIP, ATRX, CTSG, MSRA, CEBPB, ITGAM, NEAT1

Decreased expression (250):
HOPX, TFPI2, H2AC6, TFPI, SRGN, DNAJC12, TXNDC9, ADIRF, SPINK2, GNAS, MCUR1, H2BC12, S100A8, HSPB8, NNMT, GNG11, DNASE1L3, KCNJ16, PPP1R3C, NPY1R, PDZK1IP1, TYROBP, H1-2, RGS10, CCL5,
TSPAN13, SERPINA3, DLK1, UQCR11, ANPEP, ITGAE, PDCD10, KCNJ15, CXCL14, COX7A2, RPS4Y1, SAT1, CPVL, BIRC2, TUBB2B, PPBP, ADGRG6, LYZ, POLR2D, MAL, COX7B, SERPINA1, PPP2R3C, CXCL13, TCTA,
BET1, RPA3, PRKACB, LRRC17, KLRB1, SNX10, CHI3L1, TIMM8B, SAMSN1, CREM, ADD3, SAR1B, FXYD2, NDUFB1, PHLDA1, COMMD8, CLU, NDUFB6, COXFA4, RAB13, HEY1, TSC22D1, AHSP, TEX30, TSPAN12,
PON3, NIT2, ALAS2, CETN2, PIN1, SC5D, ADK, QPCT, BAMBI, ARHGDIB, NDUFB2, REEP5, JCHAIN, ZSCAN18, KDM5D, GBA3, RIT1, FAM162A, CTSC, CD3D, ID1, XPNPEP1, SLC3A1, SURF1, ATP5MF,
C1orf54, CAPZA2, GUCY1A1, DYNLT1, AQP1, FIS1, DERA, SSR4, AQP3, COL2A1, RWDD1, STX8, NDUFB5, PRKAR2B, VCAM1, EIF1AY, WFDC1, CD52, PRF1, MSMO1, PFDN5, SLPI, NMU, LPAR6, CHI3L2,
HAMP, GLIPR1, H2BC5, APOO, ACAA2, NUTF2, SH3GLB1, NPTX2, PAPSS2, HINT1, NAMPT, NFU1, PRDX4, ARL3, NRIP3, RBX1, DNAJB9, PLIN2, DDX10, GAL, GSTO1, PTTG1, ACOT13, GALNT11, ATP5MG,
LSM1, VAMP8, RNF11, PSMD10, UQCRQ, CYB5A, FAXDC2, ZNHIT1, ACAT1, KIF20A, CTSW, KLRK1, HSBP1, SLC30A1, SLC39A8, GSTM3, FRZB, DPM3, ABCA3, TXNDC15, CIB1, MB, CYTL1, NDUFA3, GUK1,
HPRT1, BIRC3, SLC25A15, SELENOF, PIGK, PTGDS, TMEM158, CLEC1B, STK17A, AGA, POLB, GZMB, CPB1, TBC1D9, LGALS1, TRAPPC2L, NENF, FN1, NXT2, SOD3, ZNF329, CLEC7A, RNF14, CD96, GNLY,
XPO7, TMEM14B, GLRX, GLYAT, PSME1, LPAR1, NDUFB7, EVI2A, CDH1, MME, ATG3, HMGN4, TENT5C, EMC3, CD48, CPA3, SGCB, IL2RG, PARK7, FLRT3, DLEU1, DCUN1D1, MAOA, PECR, FGG,
GZMA, HIGD1A, RETREG1, NEBL, GNG10, PPIC, COPS4, MPC1, CKS2, ATP5F1C, SNX6, H2BC9, IFT25, NDUFA7, PTN, TRH, MGST3, RRAS2, EIF5A, TM4SF1, HBZ, LGALS3, GPX3, NGRN, MRPS33
